Organism: Homo sapiens
Source: Harmonizome dataset LINCS L1000 CMAP Signatures of Differentially Expressed Genes for Small Molecules
Set type: small molecule perturbation
Association: gene-small molecule associations by differential expression of gene following small molecule perturbation
Measurement: gene expression by L1000 assay

Increased expression (50):
- HBB (hemoglobin subunit beta)
- AKR1C1 (aldo-keto reductase family 1 member C1)
- CXCL9 (C-X-C motif chemokine ligand 9)
- DUSP2 (dual specificity phosphatase 2)
- GBP1 (guanylate binding protein 1)
- ZFP36 (ZFP36 zinc finger CCCH-type)
- RGS5 (regulator of G protein signaling 5)
- NR4A1 (nuclear receptor subfamily 4 group A member 1)
- KLF4 (KLF transcription factor 4)
- ADM (adrenomedullin)
- KLF2 (KLF transcription factor 2)
- CCN1 (cellular communication network factor 1)
- MALL (mal, T cell differentiation protein like)
- IER3 (immediate early response 3)
- DDC (dopa decarboxylase)
- RGS2 (regulator of G protein signaling 2)
- CCL8 (C-C motif chemokine ligand 8)
- RGS16 (regulator of G protein signaling 16)
- ITM2A (integral membrane protein 2A)
- H1-0 (H1.0 linker histone)
- ATF3 (activating transcription factor 3)
- SRSF6 (serine and arginine rich splicing factor 6)
- JUN (Jun proto-oncogene, AP-1 transcription factor subunit)
- TNFAIP6 (TNF alpha induced protein 6)
- SERPINE1 (serpin family E member 1)
- 1060P11.3
- MAP7 (microtubule associated protein 7)
- NTS (neurotensin)
- SPRY1 (sprouty RTK signaling antagonist 1)
- S100A8 (S100 calcium binding protein A8)
- EGR3 (early growth response 3)
- CCN2 (cellular communication network factor 2)
- CD38 (CD38 molecule)
- FOSB (FosB proto-oncogene, AP-1 transcription factor subunit)
- RRP8 (ribosomal RNA processing 8)
- CXCL10 (C-X-C motif chemokine ligand 10)
- TSC22D1 (TSC22 domain family member 1)
- DDIT4 (DNA damage inducible transcript 4)
- RGS4 (regulator of G protein signaling 4)
- ADGRE5 (adhesion G protein-coupled receptor E5)
- CLIC4 (CLIC family member 4)
- AGR2 (anterior gradient 2, protein disulphide isomerase family member)
- CXCL14 (C-X-C motif chemokine ligand 14)
- DUSP6 (dual specificity phosphatase 6)
- TXN (thioredoxin)
- SYNE2 (spectrin repeat containing nuclear envelope protein 2)
- CA12 (carbonic anhydrase 12)
- DLC1 (DLC1 Rho GTPase activating protein)
- F2RL1 (F2R like trypsin receptor 1)
- EGR1 (early growth response 1)

Decreased expression (23):
AHR, ATF5, CCNB1, CPB1, CYP4B1, DHRS2, EIF5, EXT1, FBLN1, FN1, KPNA2, LITAF, MAPKAPK3, MEIS1, MSLN, MT1E, MYH10, NEFH, PBX3, PDGFC, RRM2, SDC4, UBE3C

Gene list: BRD-K86574132_-666_HEPG2_6.0_h_48.0_um
